# Familial combined hyperlipidaemia C0020474 human GSE1010 sample 137

Organism: Homo sapiens
Source: Enrichr library Disease Perturbations from GEO
Set type: genes differentially expressed in disease samples or models against controls
Resource: http://www.ncbi.nlm.nih.gov/geo/

Up-regulated or higher (226):
ACTG1, ADM, AICDA, AKR1A1, AMPD2, ANXA11, APBB1, APOL1, ARHGAP17, ARHGDIB, ATOX1, ATP5F1C, ATP5IF1, ATP5MF, ATP5PF, ATP6V1F, AURKB, BASP1, CAP1, CCL22, CCL4, CD27, CHCHD3, CHMP1A, CIB1,
CLIC1, CLUH, COTL1, COX4I1, COX5A, COX6A1, COX6B1, CRELD2, CRIP1, CRYBG1, CSTB, CSTF3, CTSC, CTSH, CXXC1, CYAT1, DAD1, DENR, DHCR7, DYNC1H1, EEF1A1P9, EEF1B2, EEF1D, EEF2, EHD4,
EIF3E, EIF3H, EIF4A2, EIF4A3, EIF4H, ENO1, FABP5, FAU, FTL, GABARAP, GLDC, GPI, GPX1, GRN, GTF2H3, HBA1, HBB, HDHD5, HERPUD1, HLA-A, HLA-DPB1, HLA-F-AS1, HLA-J, HSP90AB1, HSPA5,
HSPA8, HSPD1, IARS2, IER3, IFI30, IGHA1, IGHG1, IGKV1OR2-108, IGKV3D-15, IGLJ3, IGLV1-44, IGLV2-11, IGLV2-23, IL2RB, IMPDH1, IMPDH2, ITGB7, JCHAIN, JPT1, LAPTM5, LCP1, LDHB, LGALS3, LITAF, LOC100133862,
LOC100293160, LPXN, LRPPRC, LY86, MANF, MLIP, MPV17, MRPS27, MRPS33, MZT2A, NACA, NCF1C, NCOA4, NDUFA6, NDUFS2, NME1, NME1-NME2, NONO, NOP10, NSA2, NUP43, PABPC1, PDCD5, PDLIM1, PDXDC1,
PEBP1, PFKP, PHACTR1, PIGP, PLCG2, PLEK, PLIN3, PNN, POLR1D, PPIB, PRMT5, PSAP, PSMB5, PSMB8, PSME1, PTDSS1, PTPRCAP, RABAC1, RACK1, RBX1, RNASET2, RPL10, RPL10A, RPL13A, RPL13AP6,
RPL14, RPL22, RPL23, RPL23A, RPL24, RPL27, RPL28, RPL29, RPL3, RPL30, RPL31, RPL34, RPL35, RPL35A, RPL36, RPL36A, RPL37A, RPL39, RPL4, RPL41, RPL6, RPL7A, RPL9, RPLP0, RPLP2,
RPS13, RPS14, RPS14P3, RPS19, RPS2, RPS25, RPS27, RPS27A, RPS28, RPS3, RPS4X, RPS5, RPS7, RPS8, RUVBL2, SCAMP3, SELENOT, SELL, SF3B5, SNHG32, SNRPD2, SNU13, SNX11, SRP14, SSR2,
SYNGR2, TAF10, TAGLN3, TESC, TFRC, TMEM243, TMEM258, TMSB4X, TNFRSF17, TOMM6, TPI1, TPT1, TRAP1, TRBC1, TUBA1C, TUBB2A, TUBB2B, TUBB3, TUBB4B, TZMP1, UBB, UQCR11, UQCRH, VIM, VOPP1,
XKR8

Down-regulated or lower (374):
BCKDHA RPS27L HNRNPA3 SNRPB2 MORF4L1 PKM U2AF1 S100A4 H2AZ2 ADSL UQCRC2 COX6C TIMM8B PRR13 TLE5 RPLP1 RPS6 CHI3L2 RPS18 WARS1 ZNF706 TNIP2 CRYZ RLIM HINT1
H2AZ1 MT1HL1 EIPR1 CKS1B GGCT P2RX5 HLA-C LDHA RPS23 HLA-DRB1 ATF4 GSTP1 NUCLEOLIN YWHAQ UBL5 USP48 HPRT1 ACTR3 CSNK2B H2BC12 HMGN2 RHOC RTN4 ASNS TIMCC
CUTA ATP1A1 PTGES3 NFKBIA IGLV1-40 RAB13 LOC100133583 TKT MT1F DBI GLUL NASP IGHG3 MPC2 SS18 TRAPPC4 HDDC2 SUMO2 COX7A2 ISG15 DNAJC2 CENPU PSMA1 FTH1 SNRNP25
GSTO1 RPL12 NIT2 PPA1 CHCHD2 LOC100505584 TOMM7 CCNI RPL18 MORF4L2 HMGB1 MT1X RAB11A APOBEC3C COX17 PXMP2 HLA-B TTC27 SNRPG MT1H RPL37 BLOC1S5 CXCL10 GYPC MYL12B
HNRNPA2B1 EIF3F PPP1CC PRDX1 PACSIN2 HLA-DQA1 PSMB9 UCHL1 RHOG HLA-DRB5 RUNX3 ATP5F1E TUBB6 AKR1B1 SLC25A3 CLK2 COMMD8 ANP32B TMSB10 PCLAF ERP29 TNFSF9 RPL11 SRSF2 DUSP4
CCNB1 LOC100129361 AP3S1 MRPL39 BLNK POLR2G RPL27A ODC1 IGKV4-1 EEF1G CBX1 RAC2 DYNLL1 PRMT1 TUBB DDIT4 NOP53 IRF5 QPRT H2AC18 LOC728825 CCNB2 HK1 EDF1 UQCR10
PSMD8 ATP5MG PSMD14 NPIPB5 RPS29 CKS2 RPL5 RPL15 H3P6 HNRNPAB NDUFA7 RPL26 IER2 RPL18AP3 PGAM1 RPS15 SH3BGRL3 NDUFAB1 OAZ1 CD48 MDH1 FAM162A UFD1 YTHDF2 GUSBP11
PFDN1 IGL TXNL4A CD82 UBE2S METTL5 LGALS1 RRM2 SLAMF1 SRSF3 SRGN TCL1A IGKV1-5 ATP5MC2 CALM2 RPS16 SSBP1 NEDD8 MRPL24 CCT8 TBCA NACA4P COX5B RPL32 ATXN10
MSN CYC1 RALB SNF8 PCNA PCBP1 CCT4 RPL17 LAMP5 TIMP1 SNRPF IFITM1 CD79A SSR4 IGHV1-69 RPL19 POP4 HNRNPA1 LBR FXYD5 GNG5 KPNA2 HNRNPA1P10 BCAP31 DDOST
FIS1 ATP1B1 HSD17B10 RHOA CAPZA1 SLC25A5 PFN1 AURKAIP1 STRAP MIF ANXA6 TNIP1 RPL21 TALDO1 ISG20 PABPC3 ACTB H1-2 LSM1 RPL8 NDUFB8 YBX1 RPS11 RPS26 LGMN
FNTA RSL24D1 ATP5PD LAP3 TUBA3C EMP3 PIH1D1 RARS1 HLA-F SLIRP CDKN1A MKNK2 MMADHC NDUFV2 COXFA4 S100A6 SEM1 ERH CYCS GAPDH ARPC2 IGLC7 STUB1 ILK IFITM3
SUB1 MT1E H2BC12L HNF1B SDF2L1 NDUFS6 OPHN1 NDUFA3 ARPC3 SCNM1 PSMB6 CD74 CD79B POP5 QARS IGKC GADD45A PTTG1 RPL38 ETFA DARS1 PSMB7 POMP PSMA3 RPL7
PSMG2 IGLL3P NR3C1 FXYD2 MGST3 MT1G KCMF1 HAT1 PARK7 METTL9 MRPL3 EIF3K ENY2 NPM1 RAB9A RPS17 KARS1 RPS24 NHP2 GARS1 RPSA IFITM2 PSMB4 CFL1 MELK
MATR3 SKP1 H3-3B PLAC8 LOC652493 HLA-DRA ATP5MJ PSME2 PSMA4 SEC61B FTH1P5 UBE2E1 GLRX ATP5F1B UCHL3 NDUFB1 MT2A PPIA HLA-DPA1 SNRPD3 NDUFC1 VDAC3 IRF7 ATP5F1A UQCRQ
COX7B IGHV3-23 VAMP8 RPS4Y1 RPS21 GSDME IGHG4 PSMB1 CD44 CIAO2B MCTS1 GLRX5 RAN NDUFA1 HMGN3 COA4 MAD2L1 MIR1244-3 EIF3L ADA UBC NMI UCP2 BANF1

Study: GSE1010
